AZD1390_CHP-212
Homo sapiens, Harmonizome dataset Tahoe Therapeutics Tahoe 100M Perturbation Atlas

AZD1390 perturbation in CHP-212 cell line (Tahoe Therapeutics)

Set type: drug perturbation
Association: gene-drug perturbation associations by differential expression of gene following drug perturbation
Measurement: gene expression by RNA-seq

Increased expression (100):
- FMN1 (formin 1)
- LSAMP (limbic system associated membrane protein)
- VCL (vinculin)
- NRG1 (neuregulin 1)
- NALF1 (NALCN channel auxiliary factor 1)
- EXT1 (exostosin glycosyltransferase 1)
- PRKCA (protein kinase C alpha)
- ZSWIM6 (zinc finger SWIM-type containing 6)
- ANTXR1 (ANTXR cell adhesion molecule 1)
- GREM2 (gremlin 2, DAN family BMP antagonist)
- LGR5 (leucine rich repeat containing G protein-coupled receptor 5)
- SYT1 (synaptotagmin 1)
- TLE4 (TLE family member 4, transcriptional corepressor)
- GLCCI1 (glucocorticoid induced 1)
- CPED1 (cadherin like and PC-esterase domain containing 1)
- RBMS3 (RNA binding motif single stranded interacting protein 3)
- BCAS3 (BCAS3 microtubule associated cell migration factor)
- THSD4 (thrombospondin type 1 domain containing 4)
- BPTF (bromodomain PHD finger transcription factor)
- PLAT (plasminogen activator, tissue type)
- TPST1 (tyrosylprotein sulfotransferase 1)
- ZBTB20 (zinc finger and BTB domain containing 20)
- ACTG1 (actin gamma 1)
- TPM1 (tropomyosin 1)
- COL4A2 (collagen type IV alpha 2 chain)
- PACS1 (phosphofurin acidic cluster sorting protein 1)
- ADARB1 (adenosine deaminase RNA specific B1)
- FRMD4A (FERM domain containing 4A)
- COL4A5 (collagen type IV alpha 5 chain)
- PDE3A (phosphodiesterase 3A)
- GULP1 (GULP PTB domain containing engulfment adaptor 1)
- NPAS2 (neuronal PAS domain protein 2)
- TIMP3 (TIMP metallopeptidase inhibitor 3)
- PTPRD (protein tyrosine phosphatase receptor type D)
- SIK2 (salt inducible kinase 2)
- TCF7L2 (transcription factor 7 like 2)
- PBX1 (PBX homeobox 1)
- FNDC3A (fibronectin type III domain containing 3A)
- ANKS1A (ankyrin repeat and sterile alpha motif domain containing 1A)
- UNC5C (unc-5 netrin receptor C)
- LINGO2 (leucine rich repeat and Ig domain containing 2)
- KLHL13 (kelch like family member 13)
- VMP1 (vacuole membrane protein 1)
- MAPK10 (mitogen-activated protein kinase 10)
- ATRX (ATRX chromatin remodeler)
- ST6GALNAC3 (ST6 N-acetylgalactosaminide alpha-2,6-sialyltransferase 3)
- LPP (LIM domain containing preferred translocation partner in lipoma)
- PTPRE (protein tyrosine phosphatase receptor type E)
- TMTC2 (transmembrane O-mannosyltransferase targeting cadherins 2)
- DNAH14 (dynein axonemal heavy chain 14)
- CADM2 (cell adhesion molecule 2)
- PCNX4 (pecanex 4)
- PLEKHA5 (pleckstrin homology domain containing A5)
- AHR (aryl hydrocarbon receptor)
- ZNF804A (zinc finger protein 804A)
- CNTN4 (contactin 4)
- RAD51B (RAD51 paralog B)
- SLIT2 (slit guidance ligand 2)
- EEF2 (eukaryotic translation elongation factor 2)
- RNF213 (ring finger protein 213)
- COL4A1 (collagen type IV alpha 1 chain)
- N4BP2L2 (NEDD4 binding protein 2 like 2)
- ROBO2 (roundabout guidance receptor 2)
- SPTBN1 (spectrin beta, non-erythrocytic 1)
- RASSF8 (Ras association domain family member 8)
- LIMCH1 (LIM and calponin homology domains 1)
- MAML2 (mastermind like transcriptional coactivator 2)
- CACNB2 (calcium voltage-gated channel auxiliary subunit beta 2)
- TAS2R14 (taste 2 receptor member 14)
- SIK3 (SIK family kinase 3)
- STK38L (serine/threonine kinase 38 like)
- AEBP2 (AE binding protein 2)
- PTPRK (protein tyrosine phosphatase receptor type K)
- NREP (neuronal regeneration related protein)
- PRKCE (protein kinase C epsilon)
- ADAMTS1 (ADAM metallopeptidase with thrombospondin type 1 motif 1)
- PDZRN3 (PDZ domain containing ring finger 3)
- PTPRG (protein tyrosine phosphatase receptor type G)
- PSD3 (pleckstrin and Sec7 domain containing 3)
- ZMIZ1 (zinc finger MIZ-type containing 1)
- ZNF638 (zinc finger protein 638)
- CALD1 (caldesmon 1)
- GPC5 (glypican 5)
- ARID5B (AT-rich interaction domain 5B)
- CRH (corticotropin releasing hormone)
- SMYD3 (SET and MYND domain containing 3)
- INTS6 (integrator complex subunit 6)
- IL1RAPL1 (interleukin 1 receptor accessory protein like 1)
- ARHGAP9 (Rho GTPase activating protein 9)
- CEMIP (cell migration inducing hyaluronidase 1)
- MSI2 (musashi RNA binding protein 2)
- DDX5 (DEAD-box helicase 5)
- NCOA7 (nuclear receptor coactivator 7)
- RPL3 (ribosomal protein L3)
- NR4A3 (nuclear receptor subfamily 4 group A member 3)
- RPTOR (regulatory associated protein of MTOR complex 1)
- ATM (ATM serine/threonine kinase)
- ADAMTS9 (ADAM metallopeptidase with thrombospondin type 1 motif 9)
- SOS1 (SOS Ras/Rac guanine nucleotide exchange factor 1)
- COL18A1 (collagen type XVIII alpha 1 chain)

Decreased expression (100):
- DDX1 (DEAD-box helicase 1)
- GAPDH (glyceraldehyde-3-phosphate dehydrogenase)
- IGF2 (insulin like growth factor 2)
- PTMA (prothymosin alpha)
- VIM (vimentin)
- WDR45B (WD repeat domain 45B)
- RPS6 (ribosomal protein S6)
- FAM13A (family with sequence similarity 13 member A)
- NDRG1 (N-myc downstream regulated 1)
- NUCKS1 (nuclear casein kinase and cyclin dependent kinase substrate 1)
- RBPJ (recombination signal binding protein for immunoglobulin kappa J region)
- HILPDA (hypoxia inducible lipid droplet associated)
- OGA (O-GlcNAcase)
- TOP2A (DNA topoisomerase II alpha)
- HELZ (helicase with zinc finger)
- ZNF292 (zinc finger protein 292)
- ANXA2 (annexin A2)
- USP3 (ubiquitin specific peptidase 3)
- LPIN1 (lipin 1)
- S100A6 (S100 calcium binding protein A6)
- P4HA1 (prolyl 4-hydroxylase subunit alpha 1)
- AKAP12 (A-kinase anchoring protein 12)
- RTN4 (reticulon 4)
- HSP90AB1 (heat shock protein 90 alpha family class B member 1)
- RPLP0 (ribosomal protein lateral stalk subunit P0)
- GNAS (GNAS complex locus)
- NAMPT (nicotinamide phosphoribosyltransferase)
- KMT2E (lysine methyltransferase 2E (inactive))
- KDM3A (lysine demethylase 3A)
- RPL34 (ribosomal protein L34)
- WSB1 (WD repeat and SOCS box containing 1)
- YWHAZ (tyrosine 3-monooxygenase/tryptophan 5-monooxygenase activation protein zeta)
- ACBD3 (acyl-CoA binding domain containing 3)
- TMSB10 (thymosin beta 10)
- UBR5 (ubiquitin protein ligase E3 component n-recognin 5)
- PHIP (PHIP subunit of CUL4-Ring ligase complex)
- CANX (calnexin)
- CNOT2 (CCR4-NOT transcription complex subunit 2)
- ARID4B (AT-rich interaction domain 4B)
- ASPH (aspartate beta-hydroxylase)
- DDIT4 (DNA damage inducible transcript 4)
- GOLGA4 (golgin A4)
- RPL11 (ribosomal protein L11)
- PGK1 (phosphoglycerate kinase 1)
- FTH1 (ferritin heavy chain 1)
- BNIP3L (BCL2 interacting protein 3 like)
- MARCHF6 (membrane associated ring-CH-type finger 6)
- ENO1 (enolase 1)
- PABPC1 (poly(A) binding protein cytoplasmic 1)
- RPLP1 (ribosomal protein lateral stalk subunit P1)
- RPS24 (ribosomal protein S24)
- HMGB2 (high mobility group box 2)
- MXI1 (MAX interactor 1, dimerization protein)
- NPEPPS (aminopeptidase puromycin sensitive)
- MAP1B (microtubule associated protein 1B)
- RNMT (RNA guanine-7 methyltransferase)
- PFKFB4 (6-phosphofructo-2-kinase/fructose-2,6-biphosphatase 4)
- RPL38 (ribosomal protein L38)
- RIOK3 (RIO kinase 3)
- SETD5 (SET domain containing 5)
- RPL32 (ribosomal protein L32)
- RNF145 (ring finger protein 145)
- CD36 (CD36 molecule (CD36 blood group))
- DENND4C (DENN domain containing 4C)
- RPS25 (ribosomal protein S25)
- KPNB1 (karyopherin subunit beta 1)
- KMT2C (lysine methyltransferase 2C)
- UBE2O (ubiquitin conjugating enzyme E2 O)
- KIAA1217 (KIAA1217)
- ARPC2 (actin related protein 2/3 complex subunit 2)
- FTL (ferritin light chain)
- RPL35A (ribosomal protein L35a)
- RPS16 (ribosomal protein S16)
- SNX9 (sorting nexin 9)
- VDAC1 (voltage dependent anion channel 1)
- S100A10 (S100 calcium binding protein A10)
- HSPA5 (heat shock protein family A (Hsp70) member 5)
- RPS19 (ribosomal protein S19)
- UBA2 (ubiquitin like modifier activating enzyme 2)
- RLF (RLF zinc finger)
- HMGA1 (high mobility group AT-hook 1)
- SERPINE1 (serpin family E member 1)
- FNBP1 (formin binding protein 1)
- SCD (stearoyl-CoA desaturase)
- RAB6A (RAB6A, member RAS oncogene family)
- NFAT5 (nuclear factor of activated T cells 5)
- PIK3C2A (phosphatidylinositol-4-phosphate 3-kinase catalytic subunit type 2 alpha)
- RPL28 (ribosomal protein L28)
- PRPF40A (pre-mRNA processing factor 40A)
- TOB1 (transducer of ERBB2, 1)
- RAD21 (RAD21 cohesin complex component)
- NAP1L1 (nucleosome assembly protein 1 like 1)
- PPM1D (protein phosphatase, Mg2+/Mn2+ dependent 1D)
- SBF2 (SET binding factor 2)
- GARS1 (glycyl-tRNA synthetase 1)
- KHDRBS1 (KH RNA binding domain containing, signal transduction associated 1)
- NEK7 (NIMA related kinase 7)
- RBM39 (RNA binding motif protein 39)
- UBA6 (ubiquitin like modifier activating enzyme 6)
- S100A9 (S100 calcium binding protein A9)
